CPC018 SKB 24H-sib 1893-10.0
Homo sapiens, Enrichr library LINCS L1000 Chem Pert

Set type: genes differentially expressed after treatment with a drug or compound
Resource: https://clue.io/

Up-regulated or higher (34):
ABCA5, ATIC, IGHM, GAA, C6orf62, FN1, TSPOAP1, TM4SF1, CD47, EHMT1, H2BC21, ECM1, IQGAP1, CNOT4, ABCA6, CD44, ZNF83, CDK10, PDIA5, LOXL1, CCDC177, DDB2, ADAP1, TAF7L, CCL5,
ARF6, ECEL1, CNPPD1, PSMB10, CEP57, NR1H2, BAIAP2, CDK1, DUSP14

Down-regulated or lower (68):
CHRNG DNTTIP2 AGRN CCR1 ASB4 CDC42EP1 CRBN IKBKE CCDC81 LOC220594 KIR3DL1 IGFBP3 SPDL1 CEND1 DDX19A ZNHIT6 AMZ2 C2CD2L ZNF839 ALDH9A1 CIB2 ZP2 FUBP1 CILP PPFIBP1
CCKAR WDR83OS XPNPEP1 CDC23 RBM15B BCL7B NPHS2 ZNF783 NUP62 BAD NAV2 TIMM17B REX1BD HHLA1 C5 PLK1 CR2 AMIGO2 ZNRF4 CIAPIN1 ASRGL1 WASHC3 BCR CAPRIN1 UFM1
ZNHIT3 ZNHIT2 ZPBP GLP2R NPHS1 CUL9 CNNM3 ZNF84 ALDH6A1 H2BC8 CHD7 KERA ZRSR2 ABCC6 AAK1 CENPE CDT1 CDHR1
